Organism: Homo sapiens
Source: Harmonizome dataset Tahoe Therapeutics Tahoe 100M Perturbation Atlas
Set type: drug perturbation
Association: gene-drug perturbation associations by differential expression of gene following drug perturbation
Measurement: gene expression by RNA-seq

Increased expression (100):
IGF2, EFNA5, RPL37A, CEMIP, PDE4D, RPS12, RPS6, LIMCH1, RPL18, TTC3, IGF2BP2, LPP, RPS3, PTPRM, RAD51B, ZSWIM6, GBE1, SPTBN1, SON, KYNU, HNRNPA2B1, NKD1, FAM13A, RPL36, ATXN1,
RPS8, DOCK4, FHIT, CD55, CAMKMT, ANKIB1, CCNL1, PTPRK, SIK3, IFI6, CUX1, BDP1, NCEH1, TANC2, STAT3, PARD3, TBC1D5, ABCC3, CEP350, HSP90AA1, RPL14, PCM1, HNRNPH1, PDLIM5, TNFAIP8,
SEMA3A, RPS27A, ENO1, RALGAPA2, SEPTIN9, BNIP3L, TJP1, EEF1G, RBCK1, MYOF, GPHN, RACK1, FBXL20, C6orf62, MYCBP2, SERINC5, PLOD2, ARID1B, GOLGA4, EGFR, RPS20, PTGES2, FAF1, ATP11A, MAP3K2,
ALCAM, NUFIP2, RPS19, RPL37, PALLD, TAPBP, RPL26, SMYD3, AK1, NEBL, PTPN14, PMEPA1, ZHX2, IRF2BP2, EXOC6B, COA1, GNPDA1, ITPR2, ITGA6, RPL35, TRIO, STXBP5, RPS17, SENP6, RSL1D1

Decreased expression (100):
VIM FN1 FTL ANXA2 GAPDH YWHAZ HSPA5 GRB10 TMSB10 LRRFIP1 HELZ ERO1A ANXA1 NAMPT SEC31A PRRC2C HMGA1 GPC6 S100A9 COPA NDRG1 PAFAH1B1 ACBD3 WAC HSP90B1
SERPINE1 VMP1 NFAT5 ERRFI1 STAU1 TOP1 MYO10 DDX60 LAMC2 NPEPPS SPAG9 IFIT3 SDC4 IFIT2 YAP1 TRA2A CTNNB1 RICTOR SRP54 UBE2B ARF1 CD44 ARHGAP5 ADAM10 CPEB4
HIF1A MGAT5 CALD1 RPS4X PLAUR TNFRSF10B MSI2 IFRD1 BAIAP2L1 SRPK2 LUC7L2 MDM2 POTEF SFTPA2 CYTH1 S100A6 YWHAB UBR5 SETD5 GDF15 MAP3K20 S100A10 PIK3C2A NCOA3 PPP2R2A
IQGAP1 TPM4 PHF21A RBM39 FUS SPATS2 NUCKS1 TRPC4AP ANKRD12 POLR2A KDM4C BAZ1A INTS6 FTH1 PLEKHA1 CEACAM6 HIVEP3 PTPN12 CBFA2T2 MAGI2 MSN STC1 SMCHD1 HDLBP HNRNPD

Gene set: AZD-7648_NCI-H2122
AZD-7648 perturbation in NCI-H2122 cell line (Tahoe Therapeutics)
